naringin-2425
Homo sapiens, Harmonizome dataset CMAP Signatures of Differentially Expressed Genes for Small Molecules

Set type: small molecule perturbation
Association: gene-small molecule associations by differential expression of gene following small molecule perturbation
Measurement: gene expression by microarray

Increased expression (98):
- UPK2 (uroplakin 2)
- TTC12 (tetratricopeptide repeat domain 12)
- IGFBP5 (insulin like growth factor binding protein 5)
- ZNF695 (zinc finger protein 695)
- GIPR (gastric inhibitory polypeptide receptor)
- VCX2 (variable charge X-linked 2)
- SPAM1 (sperm adhesion molecule 1)
- HTR3A (5-hydroxytryptamine receptor 3A)
- OR10H1 (olfactory receptor family 10 subfamily H member 1)
- CA1 (carbonic anhydrase 1)
- SLC66A1 (solute carrier family 66 member 1)
- MAPT (microtubule associated protein tau)
- COL4A3 (collagen type IV alpha 3 chain)
- UBXN1 (UBX domain protein 1)
- SIGLEC8 (sialic acid binding Ig like lectin 8)
- EML2 (EMAP like 2)
- FAM182B (family with sequence similarity 182 member B)
- KCNMA1 (potassium calcium-activated channel subfamily M alpha 1)
- CROT (carnitine O-octanoyltransferase)
- MMP26 (matrix metallopeptidase 26)
- MAPK8IP3 (mitogen-activated protein kinase 8 interacting protein 3)
- TSBP1 (testis expressed basic protein 1)
- ZMIZ2 (zinc finger MIZ-type containing 2)
- PDE4DIP (phosphodiesterase 4D interacting protein)
- MNMIP1 (manchette microtubule inner protein 1)
- CHRNA4 (cholinergic receptor nicotinic alpha 4 subunit)
- TK2 (thymidine kinase 2)
- MAP1A (microtubule associated protein 1A)
- KCNAB1 (potassium voltage-gated channel subfamily A regulatory beta subunit 1)
- XIAP (X-linked inhibitor of apoptosis)
- LILRA1 (leukocyte immunoglobulin like receptor A1)
- PLSCR4 (phospholipid scramblase 4)
- RAB40A (RAB40A, member RAS oncogene family)
- NTF3 (neurotrophin 3)
- MMP16 (matrix metallopeptidase 16)
- C1orf105 (chromosome 1 open reading frame 105)
- MRPL41 (mitochondrial ribosomal protein L41)
- RAB27B (RAB27B, member RAS oncogene family)
- NEK11 (NIMA related kinase 11)
- LSM4 (LSM4 homolog, U6 small nuclear RNA and mRNA degradation associated)
- AMACR (alpha-methylacyl-CoA racemase)
- DHX58 (DExH-box helicase 58)
- CDHR1 (cadherin related family member 1)
- TOX (thymocyte selection associated high mobility group box)
- COL9A3 (collagen type IX alpha 3 chain)
- TLR8 (toll like receptor 8)
- RAB26 (RAB26, member RAS oncogene family)
- PIP4K2B (phosphatidylinositol-5-phosphate 4-kinase type 2 beta)
- PDE4C (phosphodiesterase 4C)
- ISG20 (interferon stimulated exonuclease gene 20)
- GLP1R (glucagon like peptide 1 receptor)
- OR1D2 (olfactory receptor family 1 subfamily D member 2)
- CCDC85C (coiled-coil domain containing 85C)
- SYCE1L (synaptonemal complex central element protein 1 like)
- GRPR (gastrin releasing peptide receptor)
- RPL13 (ribosomal protein L13)
- BMP7 (bone morphogenetic protein 7)
- MYH14 (myosin heavy chain 14)
- RASAL2 (RAS protein activator like 2)
- PLA2G5 (phospholipase A2 group V)
- MRC2 (mannose receptor C-type 2)
- CDH1 (cadherin 1)
- PTGDS (prostaglandin D2 synthase)
- PRDX2 (peroxiredoxin 2)
- MUC4 (mucin 4, cell surface associated)
- SGCD (sarcoglycan delta)
- ACRV1 (acrosomal vesicle protein 1)
- ADAMDEC1 (ADAM like decysin 1)
- SMCP (sperm mitochondria associated cysteine rich protein)
- TLL2 (tolloid like 2)
- NEBL (nebulette)
- ELOA2 (elongin A2)
- LARGE1 (LARGE xylosyl- and glucuronyltransferase 1)
- FLT1 (fms related receptor tyrosine kinase 1)
- RUFY3 (RUN and FYVE domain containing 3)
- MRPS12 (mitochondrial ribosomal protein S12)
- MFAP3 (microfibril associated protein 3)
- GYPB (glycophorin B (MNS blood group))
- UGT2B15 (UDP glucuronosyltransferase family 2 member B15)
- DNAH3 (dynein axonemal heavy chain 3)
- SPACA1 (sperm acrosome associated 1)
- DCX (doublecortin)
- USP6NL (USP6 N-terminal like)
- H2BC4 (H2B clustered histone 4)
- DBH (dopamine beta-hydroxylase)
- CALML3 (calmodulin like 3)
- DCN (decorin)
- LILRB3 (leukocyte immunoglobulin like receptor B3)
- FOXE1 (forkhead box E1)
- SYT13 (synaptotagmin 13)
- SERHL2 (serine hydrolase like 2)
- AFDN (afadin, adherens junction formation factor)
- DNAI2 (dynein axonemal intermediate chain 2)
- RAB13 (RAB13, member RAS oncogene family)
- CLIC5 (CLIC family member 5)
- TAS2R1 (taste 2 receptor member 1)
- SULT2B1 (sulfotransferase family 2B member 1)
- SLC16A2 (solute carrier family 16 member 2)

Decreased expression (100):
- AHCTF1 (AT-hook containing transcription factor 1)
- AIDA (axin interactor, dorsalization associated)
- ANKRD13C-DT (ANKRD13C divergent transcript)
- ANKRD40 (ankyrin repeat domain 40)
- APOBEC3C (apolipoprotein B mRNA editing enzyme catalytic subunit 3C)
- APOC2 (apolipoprotein C2)
- ASAP1 (ArfGAP with SH3 domain, ankyrin repeat and PH domain 1)
- ATAD2 (ATPase family AAA domain containing 2)
- AXIN1 (axin 1)
- B3GNT2 (UDP-GlcNAc:betaGal beta-1,3-N-acetylglucosaminyltransferase 2)
- BAK1 (BCL2 antagonist/killer 1)
- BMAL1 (basic helix-loop-helix ARNT like 1)
- BRIP1 (BRCA1 interacting DNA helicase 1)
- C10orf88 (chromosome 10 open reading frame 88)
- C5 (complement C5)
- CBL (Cbl proto-oncogene)
- CHEK2 (checkpoint kinase 2)
- CHIC2 (cysteine rich hydrophobic domain 2)
- CHMP1A (charged multivesicular body protein 1A)
- CIAO3 (cytosolic iron-sulfur assembly component 3)
- CLK1 (CDC like kinase 1)
- CTDP1 (CTD phosphatase 1)
- DEPDC5 (DEP domain containing 5, GATOR1 subcomplex subunit)
- DHRS7B (dehydrogenase/reductase 7B)
- DIXDC1 (DIX domain containing 1)
- DNAJA2 (DnaJ heat shock protein family (Hsp40) member A2)
- DNAL4 (dynein axonemal light chain 4)
- DYRK3 (dual specificity tyrosine phosphorylation regulated kinase 3)
- ECI1 (enoyl-CoA delta isomerase 1)
- EMILIN2 (elastin microfibril interfacer 2)
- FEM1C (fem-1 homolog C)
- FKBP9 (FKBP prolyl isomerase 9)
- GLTP (glycolipid transfer protein)
- GMEB1 (glucocorticoid modulatory element binding protein 1)
- GNG7 (G protein subunit gamma 7)
- GPBP1L1 (GC-rich promoter binding protein 1 like 1)
- GSTCD (glutathione S-transferase C-terminal domain containing)
- GTF2I (general transcription factor IIi)
- HCFC2 (host cell factor C2)
- HLA-J (major histocompatibility complex, class I, J (pseudogene))
- IFT46 (intraflagellar transport 46)
- IKZF5 (IKAROS family zinc finger 5)
- IMPDH1 (inosine monophosphate dehydrogenase 1)
- ITPRID2 (ITPR interacting domain containing 2)
- KIAA0232 (KIAA0232)
- KIAA0753 (KIAA0753)
- KMT5A (lysine methyltransferase 5A)
- KPNA4 (karyopherin subunit alpha 4)
- LAMP5 (lysosome associated membrane protein 5)
- LAX1 (lymphocyte transmembrane adaptor 1)
- LIG4 (DNA ligase 4)
- LRRC20 (leucine rich repeat containing 20)
- MAP3K2 (mitogen-activated protein kinase kinase kinase 2)
- MAPK3 (mitogen-activated protein kinase 3)
- MICALL2 (MICAL like 2)
- MOCS2 (molybdenum cofactor synthesis 2)
- NEAT1 (nuclear paraspeckle assembly transcript 1)
- NLK (nemo like kinase)
- NMD3 (NMD3 ribosome export adaptor)
- NPIPB3 (nuclear pore complex interacting protein family member B3)
- NUDT9 (nudix hydrolase 9)
- ORC2 (origin recognition complex subunit 2)
- P2RX4 (purinergic receptor P2X 4)
- PCYOX1 (prenylcysteine oxidase 1)
- PLA2G15 (phospholipase A2 group XV)
- PLAG1 (PLAG1 zinc finger)
- PNRC1 (proline rich nuclear receptor coactivator 1)
- POMZP3 (POM121 and ZP3 fusion)
- PRKAR2B (protein kinase cAMP-dependent type II regulatory subunit beta)
- PSAT1 (phosphoserine aminotransferase 1)
- RC3H2 (ring finger and CCCH-type domains 2)
- RINT1 (RAD50 interactor 1)
- RNF121 (ring finger protein 121)
- RPS6KA3 (ribosomal protein S6 kinase A3)
- SAMD9 (sterile alpha motif domain containing 9)
- SCYL2 (SCY1 like pseudokinase 2)
- SERPINB10 (serpin family B member 10)
- SERPINB6 (serpin family B member 6)
- SERPINE2 (serpin family E member 2)
- SLC15A3 (solute carrier family 15 member 3)
- SLC25A23 (solute carrier family 25 member 23)
- SLC25A40 (solute carrier family 25 member 40)
- SLC27A5 (solute carrier family 27 member 5)
- SLC35A5 (solute carrier family 35 member A5)
- SNX16 (sorting nexin 16)
- STK16 (serine/threonine kinase 16)
- SYNJ2BP (synaptojanin 2 binding protein)
- TAB1 (TGF-beta activated kinase 1 (MAP3K7) binding protein 1)
- TBL1XR1 (TBL1X/Y related 1)
- TGM5 (transglutaminase 5)
- TMEM156 (transmembrane protein 156)
- TSR2 (TSR2 ribosome maturation factor)
- USP8 (ubiquitin specific peptidase 8)
- YKT6 (YKT6 vesicular SNARE protein)
- ZBED8 (zinc finger BED-type containing 8)
- ZFYVE21 (zinc finger FYVE-type containing 21)
- ZNF197 (zinc finger protein 197)
- ZNF215 (zinc finger protein 215)
- ZNF253 (zinc finger protein 253)
- ZW10 (zw10 kinetochore protein)
